Organism: Rattus norvegicus
Source: Enrichr library DrugMatrix
Set type: genes differentially expressed in rat or human cells and tissues after a compound
Resource: https://ntp.niehs.nih.gov/drugmatrix/

Up-regulated or higher (306):
Abcb10, Abcb6, Abtb1, Acaa2, Acsl4, Adprs, Akr1a1, Akt2, Alad, Alas2, Alox15, Amfr, Amy2-ps2, Ankmy2, Anp32e, Ap2m1, Apoe, Arf5, Arhgap11a, Asns, Atm, Atosb, Atp5mc2, Atp5mc3, Atp6ap2,
Babam1, Bcas2, Bpgm, Bri3, Btg2, Bzw1, C1qa, C1qb, C1qbp, C1qc, Calm3, Cav1, Cavin3, Ccl5, Ccna2, Cd36, Cdc45, Cdca8, Cdk1, Cdkn2c, Cela1, Cenpt, Cggbp1, Ckap5, Clk3,
Cln6, Clps, Clu, Cndp1, Cnot8, Cnp, Cnppd1, Cnpy3, Coa5, Col4a1, Copz1, Cpa1, Cpb1, Creg1, Csde1, Ctbp1, Ctdsp1, Ctrl, Ctsf, Cuta, Cyb5a, Cyb5r4, Dennd5a, Dhrs11, Dlgap5,
Dnajc9, Dnase1l3, Dynll1, Eef2, Eif2s1, Eif4g2, Eif5, ELA2, Emb, Eva1b, Exosc5, Fads1, Fancd2, Fbln5, Fbxo7, Fcgr3a, Fcgrt, Fcna, Fech, Fen1, Flna, Fn3k, Furin, Fxyd2, Gadd45a,
Gars1, Gata1, Gclm, Gda, Gnb1, Gp2, Gpcpd1, Gpx3, Grn, Gstp1, Guk1, Gypc, H1f0, Haus4, Hbs1l, Hdac1, Hemgn, Hipk1, Hk1, Hmgb2, Hmgn1, Hmox1, Hnrnpa1, Hprt1, Hspa8,
Htra1, Ifit1, Ifrd2, Il16, Immt, Incenp, Ip6k1, Itm2c, Kcnn4, Kel, Kifc1, Pnp, Kmt5a, Lamtor1, Laptm4b, Laptm5, Ldha, Lgals3bp, Lig1, LOC100125365, Loxl1, Lyl1, Lzts2, Maf, Maf1,
Marcks, Mbd3, Med20, Med25, Mier1, Minpp1, Mknk1, Mkrn1, Mmp14, Mob2, Mpp1, Mpst, Mrfap1, Mrpl28, Mrps12, Mtarc2, Myadm, Mybl2, Nap1l4, Ndufb5, Nedd4, Niban2, Notch2, Npc2, Nploc4,
Nsun2, Nup210, Nup93, Osbpl9, Pan3, Pcolce, Phospho1, Pik3cd, Pitpnb, Pla2g1b, Plbd2, Plcg1, Pofut2, Pop7, Ppa1, Ppp1cb, Ppp1r18, Ppp1r9b, Prc1, Prdx2, Prelid1, Prg2, Prph, Prps1, Psmb10,
Psmb7, Psmc4, Psmd11, Psmd2, Psmd3, Psmd4, Psme1, Psme4, Ptpa, Pttg1ip, Rab11a, Racgap1, Rack1, Ramp2, Rassf5, Rec114, Rfwd3, RGD1563521, RGD1564906, Rhog, Rmnd5a, Rnf10, Rnf114, Rnpep, Rpl10a,
Rpl12, Rpl6, Rps15, Rps3a, Rps6, Rrm1, Rsad2, RT1-Da, Rtl8a, Selenbp1, Selenop, Septin1, Serbp1, Sf3b2, Slc35b2, Slc39a10, Slc40a1, Slc48a1, Slco2b1, Snx3, Sod1, Sparc, Spats2, Srd5a3, Ssna1,
Stk10, Stmp1, Stradb, Sumo3, Sycn, Taldo1, Tatdn2, Tcp1, Tfrc, Tk1, Tle5, Tln1, Tmcc2, Tmed7, Tmem14c, Tmem176a, Tmem256, Tmem43, Tmpo, Tns1, Tomm22, Tprg1l, Tpt1, Trak2, Trappc1,
Trim28, Triobp, Tuba1b, Tubb4b, Tubb5, Txn1, Txnip, Tyrobp, Ube2b, Ube2r2, Ubl3, Ubl4a, Ubqln1, Ubqln4, Ucp2, Uhrf2, Urod, Usp5, Usp7, Vdac2, Vdac3, Vim, Wbp2, Wdr83os, Wipf1,
Xpo7, Ybx3, Ypel4, Ythdf1, Ywhah, Zg16

Down-regulated or lower (294):
Id2, Rpl13a, Cavin1, Acyp1, Cd37, Cotl1, Eif3a, Pts, Ccnt2, Trpm7, Leng9, Mag, Pgap6, LOC498277, Pcyt1a, Tagln, Serpini2, Snx2, Hrg, Inhbe, Rpia, Mgp, LOC641523, Pfdn5, Clcn1,
Ghdc, Pth2r, Sars1, Vegfa, Chst10, Xpc, LOC120101643, Abi1, Papss1, Eif2s2, Ctla2a, Sult2a2, Cblb, Faap24, Hmga2, Uqcrh, LOC685548, Dusp7, Rab5if, Pycard, Prex1, Arpc1b, Cd74, Nlgn2, Rbm25,
Capn15, Atp6v1f, Lsm5, Pcmtd2, Btf3, Lyz2, Rilpl2, Gatad2b, Lage3, Gsta2, Psmc1, Psma2, Baat, Pklr, G0s2, Hypk, Eif5b-ps1, RGD1561181, Rps11, Banf1, Cfl1, Il18, Anapc2, Fam98c, Med1,
Nop10, Ints13, Syvn1, Psmb4, Atp5f1d, Slc7a12, Ostf1, Ppm1f, Mrps30, LOC685020, Tsc22d1, Dyrk2, Pilrb2l2, Rps10, Bach1, Cdc42, Kcna2, Zfp638, Tardbp, Pip5k1c, Gngt2, Pdia3, Slpi, Rbm39, Bzw2,
Akap4, Gmfg, Tacr1, Tln2, Pabir1, Smim14, Smap2, Nptxr, Spag9, Hsbp1, Mrpl18, Impact, Farsb, Rpl35a, Rps5, Arf4, Evi2a, Strn4, Prpf39, Rps20, Ptpn18, Snrnp200, Rab24, Cox7b, Cycs,
Ybx1, Ptprc, Anxa1, Psma4, Atp5f1c, Hmgb1, Manf, Slk, Limd2, Ifngr1, Icam1, Bst1, Mrps28, Srgn, Cops9, Prdx1, Mycbp2, Snrpel1, Phf2, Son, Foxa3, Selenow, Clta, Foxn3, Prpsap2,
Cstb, Myo9b, Shmt2, Tacc3, Rrp7a, Ppp4r3a, Fnbp4, LOC100910973, Srrm2, Sub1, Bnip3l, Arap1, Prpf38b, Ibsp, Lgals1, Zfc3h1, Rps7-ps20, LOC366772, Sh2b1, Nisch, Rai14, Ptcd3, Mdh2, Srsf11, Rpsa,
Pecr, Jchain, Mtrf1l, Arhgef18, Zc3h15-ps3, Pnrc2, H2az2, Mau2, Spon2, Scn4a, Ppp1ca, Qki, Selenoh, RT1-DMb, S100b, Ngdn, Ewsr1, Rnpc3, Ptpn7, Adora3, Ddx21, Ndfip1, Rbis, Clec4a3, Fcmr,
Dock8, Llph-ps1, Ran, Zcchc7, Atp5mc1, Morc3, Chchd3, Mrps5, Vipr1, Acta2, Asxl1, Npm1, Vps51, Rpl29, Cert1, Gpr21, Rad23b, Lamtor2, Mapk14, Zmynd8, Hspa5, Hmgn3, Tsc22d3, Zfp36l1, Atp2b1,
Dusp2, Mgat3, Raly, Desi2, Rps19, Lgals3, Atp5mf, Mxd4, Spop, Akap17a, Cd48, Rpl23, Tomm20, Rps8, Capn9, Rnaset2, Psma6, Popdc2, Rps17, Atp5pb, Pkd2, Eef1g, Adgre5, Plac8, Wbp1l,
Tnf, Ctsh, Pld2, Il2rg, Fmnl1, Trappc2, Cops4, Nme2, Swi5, Pkib, Blk, Fth1, Alpk3, Gdi2, Adra1b, Tsc22d4, Asic3, Usp2, Glod5, Tpm4, Sypl1, Ss18, Pcsk7, Tmem230, Tmed2,
Tcf4, Ssr3, Mmp2, Trim5, Ccz1, Eef1b2, Ogt, Mapre1, Abhd8, Dapk1, Lcp1, Ddx6, Katnbl1, Rnasel, Jun, Dstn, Gldc, Rbm3, Paics

Gene list: Carmustine-4 mg/kg in Corn Oil-Rat-Spleen-1d
